Organism: Homo sapiens
Source: Harmonizome dataset Tahoe Therapeutics Tahoe 100M Perturbation Atlas
Set type: drug perturbation
Association: gene-drug perturbation associations by differential expression of gene following drug perturbation
Measurement: gene expression by RNA-seq

Increased expression (100):
NDRG1, MCL1, LAMC2, SLTM, SRRM2, MKI67, SPAG9, ARRDC3, MYH9, FAM13A, CCNL1, TSC22D2, ELL2, CSNK1A1, BIRC3, HNRNPU, GSK3B, KMT2E, SOD2, LAMB3, OGT, PHLDA1, SEMA3C, PRRC2C, EEF2,
PTPN12, ADAM17, HNRNPA1, PCBP2, UBA6, SRSF5, PDIA6, CYP24A1, P4HA1, LANCL2, NPC1, RABGEF1, NGLY1, SPCS2, TPM3, HNRNPDL, ERRFI1, KDM6A, USP9X, LDHA, ITGB1, ARGLU1, TOP1, JMJD1C, PGK1,
GPRC5A, USP53, RAB6A, LUC7L3, HERC4, CES1, CPE, CAMTA1, YWHAZ, ARHGEF12, OGA, NAMPT, KTN1, IRS2, TMEM165, BNIP3L, GBE1, LAMA4, CUL3, FAT1, HSP90AB1, RTN4, ADAM9, CAPZA2, SAMD4A,
SLMAP, MSN, NUP58, SNX9, KLC1, APLP2, UBE2D3, CAP1, ANKRD11, POFUT4, ANKRD12, RNF145, DSPP, PTEN, KCMF1, RPS12, NFAT5, SF3B1, ESCO1, ITSN2, ANO6, RBPJ, TNIP1, TFG, KMT5B

Decreased expression (100):
- GAPDH (glyceraldehyde-3-phosphate dehydrogenase)
- TPT1 (tumor protein, translationally-controlled 1)
- HSPA5 (heat shock protein family A (Hsp70) member 5)
- CAV1 (caveolin 1)
- AKR1C1 (aldo-keto reductase family 1 member C1)
- ACTG1 (actin gamma 1)
- LRP1B (LDL receptor related protein 1B)
- TMSB10 (thymosin beta 10)
- INTS6 (integrator complex subunit 6)
- RPS24 (ribosomal protein S24)
- AHNAK (AHNAK nucleoprotein)
- ARIH1 (ariadne RBR E3 ubiquitin protein ligase 1)
- GRAMD1B (GRAM domain containing 1B)
- EMP1 (epithelial membrane protein 1)
- HSP90B1 (heat shock protein 90 beta family member 1)
- SLC7A11 (solute carrier family 7 member 11)
- RPLP1 (ribosomal protein lateral stalk subunit P1)
- CCND1 (cyclin D1)
- HDLBP (high density lipoprotein binding protein)
- S100A10 (S100 calcium binding protein A10)
- FTL (ferritin light chain)
- CEACAM6 (CEA cell adhesion molecule 6)
- RPS25 (ribosomal protein S25)
- PTPRM (protein tyrosine phosphatase receptor type M)
- UGDH (UDP-glucose 6-dehydrogenase)
- PTMA (prothymosin alpha)
- ANXA2 (annexin A2)
- RPS8 (ribosomal protein S8)
- PKM (pyruvate kinase M1/2)
- RPLP0 (ribosomal protein lateral stalk subunit P0)
- IER3 (immediate early response 3)
- ASPH (aspartate beta-hydroxylase)
- TBC1D22A (TBC1 domain family member 22A)
- EGFR (epidermal growth factor receptor)
- GM2A (ganglioside GM2 activator)
- THSD4 (thrombospondin type 1 domain containing 4)
- CXCL8 (C-X-C motif chemokine ligand 8)
- PDE4D (phosphodiesterase 4D)
- KRT7 (keratin 7)
- RPL34 (ribosomal protein L34)
- PPIB (peptidylprolyl isomerase B)
- RPS23 (ribosomal protein S23)
- RPS29 (ribosomal protein S29)
- RIMS2 (regulating synaptic membrane exocytosis 2)
- PHLDB2 (pleckstrin homology like domain family B member 2)
- SMYD3 (SET and MYND domain containing 3)
- AGR2 (anterior gradient 2, protein disulphide isomerase family member)
- VDAC1 (voltage dependent anion channel 1)
- HBP1 (HMG-box transcription factor 1)
- ZSWIM6 (zinc finger SWIM-type containing 6)
- SPDYA (speedy/RINGO cell cycle regulator family member A)
- FTH1 (ferritin heavy chain 1)
- RPS27A (ribosomal protein S27a)
- BZW1 (basic leucine zipper and W2 domains 1)
- RACK1 (receptor for activated C kinase 1)
- RPS16 (ribosomal protein S16)
- COXFA4L3 (cytochrome c oxidase associated subunit FA4L3)
- RPL38 (ribosomal protein L38)
- EGLN3 (egl-9 family hypoxia inducible factor 3)
- TBC1D8 (TBC1 domain family member 8)
- TKT (transketolase)
- SP100 (SP100 nuclear body protein)
- HOMER1 (homer scaffold protein 1)
- NBEAL1 (neurobeachin like 1)
- NPAS2 (neuronal PAS domain protein 2)
- ANKHD1 (ankyrin repeat and KH domain containing 1)
- IRF1 (interferon regulatory factor 1)
- PARP14 (poly(ADP-ribose) polymerase family member 14)
- RPL19 (ribosomal protein L19)
- RNF213 (ring finger protein 213)
- MYL12A (myosin light chain 12A)
- HLA-B (major histocompatibility complex, class I, B)
- GULP1 (GULP PTB domain containing engulfment adaptor 1)
- RPL8 (ribosomal protein L8)
- RPS15 (ribosomal protein S15)
- GNAS (GNAS complex locus)
- FOSB (FosB proto-oncogene, AP-1 transcription factor subunit)
- SRGAP1 (SLIT-ROBO Rho GTPase activating protein 1)
- RPL39 (ribosomal protein L39)
- ARF1 (ARF GTPase 1)
- BTG1 (BTG anti-proliferation factor 1)
- RPS21 (ribosomal protein S21)
- PM20D1 (peptidase M20 domain containing 1)
- EIF4G3 (eukaryotic translation initiation factor 4 gamma 3)
- ABCC3 (ATP binding cassette subfamily C member 3)
- MAML3 (mastermind like transcriptional coactivator 3)
- SMIM14 (small integral membrane protein 14)
- GOLGB1 (golgin B1)
- ASAP1 (ArfGAP with SH3 domain, ankyrin repeat and PH domain 1)
- CD99 (CD99 molecule (Xg blood group))
- RPLP2 (ribosomal protein lateral stalk subunit P2)
- NAALADL2 (N-acetylated alpha-linked acidic dipeptidase like 2)
- TAS2R14 (taste 2 receptor member 14)
- ABLIM1 (actin binding LIM protein 1)
- RPL6 (ribosomal protein L6)
- LOC112694756 (uncharaterized LOC112694756)
- DNAJC3 (DnaJ heat shock protein family (Hsp40) member C3)
- LMAN1 (lectin, mannose binding 1)
- LGALS12 (galectin 12)
- ANKLE2 (ankyrin repeat and LEM domain containing 2)

Gene set: Ataluren_NCI-H1573
Ataluren perturbation in NCI-H1573 cell line (Tahoe Therapeutics)
